# CPC006 A549 6H-valdecoxib-177.6

Organism: Homo sapiens
Source: Enrichr library LINCS L1000 Chem Pert
Set type: genes differentially expressed after treatment with a drug or compound
Resource: https://clue.io/

Up-regulated or higher (111):
AAGAB, AAK1, ABCA5, ABCA6, ADCY2, ADD3, ADH5, AGL, AK2, AKR1C1, ALG8, ALMS1, ANP32A, AP3B1, ARHGAP35, ASMT, ASRGL1, ATP1A1, C11orf71, C2CD5, C5, CA4, CACNG5, CALM1, CASP10,
CBLL1, CCDC59, CCL25, CCR9, CD33, CDH3, CEP72, CEP76, CHML, CHRNA9, COCH, COL8A2, COQ8A, CPA4, CYP2A6, CYP3A43, DCAF10, DRD2, DYNC2LI1, EDA, EDA2R, EIF1AX, EPHA3, EPOR, ERC2,
FBXL12, GLP2R, GRID2, GTSE1, GULP1, HACD3, HDAC6, HDGFL3, HFE, HNF4A, HSD17B11, ITGA7, JUN, KIAA0753, KRT10, MAIP1, MNAT1, NOS3, NPC1, NPEPL1, NPRL3, NPY, NQO2, NR3C1, NUDT7,
PHKB, PKLR, PLSCR4, PLXNA1, POP5, PPARG, PPP1R14B, PRCP, PRKAG2, RAB5C, REEP4, REX1BD, RFX1, RGS5, RIMS2, RPL18, SIKE1, SIRT3, SLC22A1, SLC30A10, SLC38A6, SLC3A2, SLC5A6, SNCA, SOD2,
SOX11, SPN, SSTR3, STX1A, TATDN2, TCERG1, TRIM13, UBE2C, UBQLN2, UTP25, WSB2

Down-regulated or lower (41):
CCND3, NRG1, ADAM17, GOLGA2, CD320, ERI3, KCNK5, DDR1, KRT19P2, PRKCI, CD68, ATP2A3, CTRB2, GZMK, NR2E3, HAUS7, NUDT21, IFT74, VAMP2, PPWD1, WDTC1, CA12, MBNL1, ANGPT2, PVR,
LMX1B, FHL2, COPZ1, ALDOA, ALOX5, CYP4A11, TAFAZZIN, CACNB1, CALY, GYG2, EED, ACAA2, DKFZP434A062, ZNF329, KCNMA1, ARHGAP28
